GSE185953_2_v_3_tlr3_human
Homo sapiens, Harmonizome dataset RummaGEO Gene Perturbation Signatures

du145 d7 clone empty vector control /variation vs du145 c12 clone tlr3 overexpression /variation (RummaGEO, )

Study: GSE185953
Link: https://rummageo.com/term-search?q=GSE185953
Set type: gene perturbation
Association: gene-gene perturbation associations by differential expression of genes across RNA-seq samples from NCBI GEO
Measurement: gene expression by RNA-seq

Increased expression (53):
ACO1, ANKRD13A, APLP2, AREG, ARHGEF26, ARMCX2, ARSJ, ASPH, ATP10A, ATP8B1, C1orf116, CAVIN2, CD24, COL4A2, CTHRC1, CYP4A22, DCBLD2, ELOVL2, ELOVL6, FGB, FHL2, FSTL5, GRAMD2B, HIF1A, MATN2,
MCAM, MPRIP, MYPN, NHS, NPC1, NPC2, PALLD, PCDH10, PLA2G2D, PMS2, PSMB8, QPRT, RAB3B, RASD2, REEP3, RETREG1, RORA, RRAGC, SCRN1, SEMA3E, SLCO2A1, SLCO4C1, SMAD3, TLR3, UBXN11,
WNT7B, WWTR1, ZBTB38

Decreased expression (40):
- STOM (stomatin)
- EFR3A (EFR3 homolog A)
- FGFR1 (fibroblast growth factor receptor 1)
- CCND2 (cyclin D2)
- HSD17B14 (hydroxysteroid 17-beta dehydrogenase 14)
- HES7 (hes family bHLH transcription factor 7)
- TMPRSS15 (transmembrane serine protease 15)
- THBD (thrombomodulin)
- ASIC4 (acid sensing ion channel subunit family member 4)
- CPT1A (carnitine palmitoyltransferase 1A)
- DSE (dermatan sulfate epimerase)
- DNAH6 (dynein axonemal heavy chain 6)
- ROBO1 (roundabout guidance receptor 1)
- CYTH4 (cytohesin 4)
- FBXL6 (F-box and leucine rich repeat protein 6)
- RIOX2 (ribosomal oxygenase 2)
- TGM2 (transglutaminase 2)
- DNAJC15 (DnaJ heat shock protein family (Hsp40) member C15)
- BMP5 (bone morphogenetic protein 5)
- SACK1A (scaffolding CK1 anchoring protein A)
- NAP1L2 (nucleosome assembly protein 1 like 2)
- CFAP126 (cilia and flagella associated protein 126)
- CNRIP1 (cannabinoid receptor interacting protein 1)
- PLAC8 (placenta associated 8)
- IRAK3 (interleukin 1 receptor associated kinase 3)
- BCAT1 (branched chain amino acid transaminase 1)
- SLFN11 (schlafen family member 11)
- PDZK1 (PDZ domain containing 1)
- BCHE (butyrylcholinesterase)
- ZNF106 (zinc finger protein 106)
- COXFA4L3 (cytochrome c oxidase associated subunit FA4L3)
- TMEM220 (transmembrane protein 220)
- AMIGO2 (adhesion molecule with Ig like domain 2)
- HOMER1 (homer scaffold protein 1)
- FAM20C (FAM20C golgi associated secretory pathway kinase)
- LMO4 (LIM domain only 4)
- LRRC75A (leucine rich repeat containing 75A)
- NPRL3 (NPR3 like, GATOR1 complex subunit)
- CCND1 (cyclin D1)
- SUN3 (Sad1 and UNC84 domain containing 3)
